Organism: Mus musculus
Source: Enrichr library RNAseq Automatic GEO Signatures Mouse
Set type: genes differentially expressed between conditions of a GEO RNA-seq study

Up-regulated or higher (250):
1700020L24Rik, 1700088E04Rik, A2m, Abca4, Abcb6, Acta2, Actg2, Actr1b, Adam33, Adamts10, Agfg2, AI429214, AK157302, Aldh1a1, Alpk1, Angpt4, Ap3b1, Ap3s1-ps1, Apod, Apold1, Arhgef25, Arl4d, Aspn, Atic, Atp2a3,
Auh, Bmal2, Bmx, C1s1, Ccdc17, Ccl17, Ccl19-ps4, CCL21C, Ccn1, Ccn2, Ccr2, Cd209f, Cd74, Cdk5rap3, Cebpd, Cfh, Chrna6, Chrnb3, Cldn5, Clec2l, Clic6, Cnn1, Cntrob, Col11a2, Col13a1,
Col16a1, Col18a1, Col3a1, Coq5, Coq6, Cp, Cplx1, Cpne7, Cpt1c, Creb5, Crip1, Crlf2, Ctrc, Ctrl, Ctsw, Cyp11a1, Cyp1b1, Cyth1, Cytl1, Ddc, Depp1, Dio2, Dph2, Echdc2, Eef1akmt1,
Eln, En1, En2, Errfi1, Esrra, Fam161a, Fam167a, Fancc, Fbln2, Fbln5, Fcgrt, Fgf20, Fgl2, Filip1l, Flna, Flywch1, Fndc10, Foxa2, Gadd45g, Gbp11, Gbp6, Gch1, Gemin4, Ggt7, Galt,
Glns-ps1, Gm10052, Gm10193, Gm10401, Gm11222, Gm12346, Gm12366, Gm12993, Gm13459, Gm13690, Gm14117, Gm14326, Gm17081, Gm18588, GM20388, GM20503, Gm20775, Gm21698, Gm26965, GM28285, Gm3194, Gm37009, Gm6669, Gm6736, Gm8108,
Gm9800, Gm9843, Golm1, Gstm2, Gtf3a, Gucy2c, Gulo, H2-Aa, Hmga1b, Hmgcs2, Hrc, Hspb8, Htr1a, Htr3a, Hvcn1, Hyi, Idh1, Ifi27, Igfbp2, Il31ra, Irf9, Irgm1, Irgm2, Itgae, Itgam,
Itpr2, Kank3, Kcnab3, Kcns3, Khk, Kif17, Krt12, Lamc3, Ldhb-ps, Lmo7, Lmod1, Ly6c1, Man2b1, Mbip, Mcrs1, Mdfi, Me3, Mfap5, Mknk1, Mmel1, Mpg, Mrc1, Mro, Mroh8, Mvb12a,
Myh11, Myl9, Mylk, Myocd, N4bp3, Nat8f6, Nde1, Ndnf, Nprl2, Nsl1, Ntn1, Pax5, Pcolce, Pcp4l1, Pgam1-ps2, Pi16, Pif1, Plin3, Plin4, Polr3e, Prkdc, Prss41, Psme1, Ptgfr, Pvalb,
Rbm3, Ret, Rhbdf1, Rhd, Rnf112, Zfp36, Rpl10a, Rpl17, Rpp25, Rps12-ps9, Rps2, Scn4b, Sdc1, Sec31b, Serpina3m, Sh3glb2, Sis, Ska2, Slc10a4, Slc18a2, Slc25a10, Slc39a4, Slc4a3, Slc6a3, Slco1c1,
Sln, Spint1, Spx, Srfbp1, Stx8, Tagln, Tcea2, Tgm2, Th, Tinagl1, Tlcd1, Tm7sf2, Tmem119, Tmem45a, Tmod1, Tnnt1, Tpm2, Trmt1, Trpc6, Ttc22, Vamp1, Zfp276, Zfp692, Zfp790, Zfp960

Down-regulated or lower (250):
Slc38a6, Btbd9, Gpx3, Pcdhgc3, Cmip, Cdh20, Ahdc1, Gm5124, Kcng3, Thg1l, Ythdf1, Galnt2, Unc5a, Syt11, Samd4, Gabrq, Gm26587, Dok6, Cmtm4, Rraga, Fggy, Aqr, Lrrc8d, Plxnc1, Prag1,
Cobl, Gli3, Tor1aip1, Nlrp10, Parp4, Comt, Hs3st3a1, Rpl17-ps5, Ptprz1, Zfhx4, Pard6b, Syn2, Pcdhga9, Ptger2, Gm12892, Gm9797, Isca1, Lrfn2, Itga6, Bhlhb9, Mtss1, Cdh22, Ccdc85a, Naf1, Gm5766,
Ptprf, 2310022B05Rik, Tmtc2, Tex16, Cacng4, Kcnk3, Klf13, Rnf44, Rtf1, Slc39a6, Rgmb, Gnas, Xylt1, Fzr1, 1700010I14Rik, Slc46a3, Gabre, Glp1r, Ak4, Aebp2, Slc24a3, Onecut3, Plagl1, mt-Nd4l, Pcdhga7,
Nrg3, Tgfb2, Fam124a, Myadm, AC087559.1, Trim15, Glo1, mt-Nd1, Qdpr, Fndc3b, Zfp703, Pgr15l, Igf2bp3, Alkbh8, Gm19114, Pcdh17, C2cd4c, Hmga1, Gm14288, Glo1-ps, Tspan18, Slc15a3, Kcnc4, Bnip5, Sppl3,
Tmed10, Map3k5, Nsmce2, Pnma8b, mt-Nd6, Ppm1g, Ubap2l, Usp31, Esr1, Tmem39b, Gm42715, Nat8f4, Ece1, Nr2f2, Gm15442, Rgs16, Adra2a, Ncbp3, Rps2-ps13, Fosb, Acsf2, Rnf144a, Greb1, Ppp1r3e, Ubxn2b,
Ebf3, Gm10145, Ccl28, Serpina1c, Cbln1, Mrpl23-ps1, Tpt1-ps3, Tmem8b, Rac1, Cyp4f16, Sox9, Ccr5, Nxph4, Gabra5, Rasgrf2, AW551984, Sim1, Rab18, Nectin1, Tzmp1, B4galnt3, Kpna3, Seh1l, Gm26558, Csnk1g3,
Vax1, Drc5, Scd3, Nfix, Cryaa, Ube2ql1, Cachd1, Fabp7, Chrm5, Avp, Pphln1, Zfp738, Tmem150b, Prss35, Jun, Spock1, Nr5a1, Zfand3, Zfp874b, Fut2, Atp6v0c-ps2, Zmynd19, Brd3, Hepacam, Gm6206,
Pcdhgb5, Prr15, Oxt, Kcna3, Dynll2, mt-Nd4, Il1rapl2, Gm13002, Tcf24, Dynlt1b, Gm43664, Arsb, Zc3h12d, Rap2a, Cacna2d1, Gm45194, Noct, Rmi1, Rtl9, Kctd15, Dnah8, Me2, Mtmr10, Gm11225, Ctdnep1,
Raph1, Gpatch4, Jmy, Gm12397, Tcf7l1, Gm21759, Ung, Gm3239, Gm14914, St3gal2, Cadm3, Zfp362, Atp1b2, Bcl2, Arid5a, mt-Nd2, Slc6a18, Nat8f3, Zfp39, Prlr, Klf14, Dner, Prom2, Irs4, Pelp1,
Fut8, Gm10447, Clint1, Gm10163, Rftn1, Wnt8b, Stmn4, Pik3cb, Gm14419, Fgfr1, Deptor, Hsd3b2, Bpifb4, Lrfn1, Slc1a2, Caps2, Hs3st4, GM9864, Erh, Rps2-ps10, Dusp8, Rbpj, mt-Cytb, Ctcfl, Pcdhga3

Set: Transgenerational Thyroid Hypothalamus F2 GSE116568 4
Study: GSE116568
